Established Environment Carcinogenesis Set1 GSE132326 3
Mus musculus, Enrichr library RNAseq Automatic GEO Signatures Mouse

Study: GSE132326
Set type: genes differentially expressed between conditions of a GEO RNA-seq study

Up-regulated or higher (250):
Ephb2, Misp, Me1, Lad1, Ly6d, Kctd11, Hdac7, Mdga1, Lpcat4, 2200002D01Rik, Coro2a, Gpx2, Ugt1a6a, Pmepa1, Dyrk3, Krt19, Fermt1, Cd44, Tubb2b, Slc45a3, Fhl2, Cldn18, Lama3, Sh2d5, Areg,
Itga3, Capg, Serpinb5, Clic1, Eya2, Rgs12, Npnt, Ccn2, Itga2, Msln, Ncs1, Hepacam2, Inf2, Pxdn, Muc4, Pou2f3, Epcam, Sertad4, Gcnt2, Pdlim4, Anxa3, Sprr2a3, Capn6, Mmp7, Cftr,
Nfe2l3, Gulo, Ern2, Sdc1, Specc1, Plaur, Kif23, Rbp1, Ripk3, Rgs17, Il4ra, Mcpt1, Fn1, Muc6, Nrip3, Trim15, Ttc22, Foxq1, Lgals4, Fgd3, Tmem45b, Npy, Arl4c, Plat, Onecut3,
Rgs13, Gprc5a, Gata5, Pxdc1, F2r, Mcpt2, Aldh1a3, Epop, Ecm1, Ffar4, Gkn3, Gjb3, Shisa6, Nkain1, Ephb3, Adam8, Il1a, Glipr1, Avil, Phlda1, Mpzl1, Emp1, Parp8, Gcnt3, Tnfrsf23,
Chrnb1, Igsf9, Krt16, Cidea, Mall, Wnt7b, Cerk, Myo3b, Sptssb, Sh2d7, Pir, Col18a1, Etv4, Gpa33, Moxd1, Wfdc18, Anxa10, Plac8, Lif, Hs3st1, Itpripl2, Cdkn2b, Gabrp, Slc4a11, Cavin3,
Sox11, Trpm5, Otop3, Sprr2a1, Tspan8, Syt8, Tmem45a, Aqp5, Cfi, Sgpp2, Cdh6, Elf4, Plscr1, Id1, Ehbp1l1, Gal3st2, Sprr2a2, Cacna1h, F5, Myo1a, Noxo1, Cotl1, Samd5, Runx1, Aadac,
Tnip3, Fam3b, Ect2, S100a6, Adam28, Calml4, Bcas1, Ctse, Tns4, Vdr, Trf, S100a10, Gsdmd, Mapk11, Ca13, Degs2, Anxa8, Cdh17, Cx3cl1, Spire2, Bace2, Mst1r, Slc25a24, Col27a1, Mboat1,
Atp8a1, Lamc2, Epb41l2, Onecut2, Agr2, Mal, Ret, Gsta4, Sh3pxd2b, Cldn2, Ca2, Kcne3, Ptprn, Dusp4, Ltf, Sdcbp2, Il18r1, Anxa2, Dclk1, Cyp21a1, Inava, Pkp1, Rem2, Cxcl17, Sema3e,
Pdlim7, Wfdc2, Slc9a2, Wnt7a, Lypd8l, Ppm1j, Asz1, Vsig1, Paqr5, Nostrin, Csf2, Sfn, Ly6a, Tpm4, Bcl2l14, Olfm4, Lmcd1, Cideb, Arl14, Pcsk5, Slc9a4, Mab21l4, Flna, Paqr8, Serinc2,
Ptgr1, Rusc2, Pglyrp1, Tm4sf20, Golm1, Ivl, Tead4, Rin2, Rdh10, Pear1, Acox2, Vil1, Pak1, Pea15a, Krt7, Anxa1, Msn, Ltc4s, Sh2d6, Stmn1, Gjb4, Robo1, Pla2g4a, Creb3l4, Atp7b

Down-regulated or lower (250):
1810018F18Rik, Aass, Acacb, Acadsb, Agtpbp1, Akap19, Aldh18a1, Aldh1a7, Aldh1l2, Aldh6a1, Aldh7a1, Amy1, Amy2-ps1, Amy2a2, Amy2a3, Amy2a4, Amy2b, Ang, Anpep, Aqp12, Aqp8, Arfgap3, Arhgap26, Arhgdig, Asb16,
Asns, Atf5, Atp13a2, Atp2c2, B4galnt1, BB114814, Bckdhb, Bckdk, Bdh2, Bhlha15, Bmp3, Bmp7, Brsk2, C1rl, Cabp2, Camk1d, Cpb1, Cbs, Cckar, Ccpg1, Cel, Cela1, Cela2a, Cela3b, Ces1e,
Chac1, Chst2, Cldn10, Cldn8, Clps, Copz2, Coq8a, Cpa1, Cpa2, Creg1, Ctrb1, Ctrc, Ctrl, Cuzd1, Cyfip2, Cyp39a1, Dagla, Dbt, Derl3, Dhx34, Dixdc1, Dnajb11, Dnajc3, Dtnb, Dtx1,
Dusp26, Edaradd, Edem1, Edem2, Eef1akmt3, Egf, Entpd1, Entrep1, Ero1b, Erp27, Extl3, Fam174b, Fbxo31, Fgl2, Ficd, Fkbp11, Fut1, Gabra4, Gal, Gamt, Gatm, Gcat, Gcdh, Ggh, Ggta1,
Gjb2, Gnmt, Gp2, Gpam, Gpt2, Gstm1, Gstm2, Gstm7, Gucd1, Hamp2, Herpud1, Hibch, Hs3st3b1, Hsd17b13, Dap, Igf1, Irak1, Itih2, Klb, Klf15, Klk1, Klk1b3, Klk1b4, Klk1b5, Lbh,
Lcmt1, Lifr, Lman1, Lrrc75b, Lyrm9, Magt1, Mast3, Mat1a, Mcfd2, Mknk1, Mpv17l, Mt1, Mt2, Mthfd2, Myo16, Nnt, Nucb2, Os9, P2rx1, P4hb, Pabpc4, Padi2, Pah, Paip2b, Parp16,
Pbld2, Pdcd4, Pde2a, Pdia2, Pdk2, Ggt1, Phgdh, Pla2g1b, Plpp3, Plpp5, Pnlip, Pnliprp1, Pnliprp2, Pomgnt2, Prom2, Prss2, Try4, Prss3b, Ptf1a, Ptprn2, Pycr1, Qsox2, Rab26, Rab3d, Rap1gap,
Rap1gap2, Rbpjl, Reep5, Reg1, Reg2, Reg3g, Rfng, Rhou, Rnase1, Rnase4, RP24-267I21.3, Rragd, Sardh, Tdh, Sec11c, Sel1l, Sephs2, Serp1, Serpina10, Serpini2, Sgpp1, Shisal1, Slc16a12, Slc16a7, Slc1a3,
Slc25a35, Slc30a2, Slc33a1, Slc35h1, Slc38a3, Slc38a5, Slc39a11, Slc39a14, Slc39a5, Slc3a2, Slc41a1, Slc46a3, Slc6a9, Slc7a5, Slc7a8, Sntb1, Sostdc1, Spmip11, Spns2, Srm, Srp68, Srpra, Sstr2, St6galnac4, Stard7,
Susd2, Svip, Sycn, Syt3, Tbccd1, Tead2, Tent5c, Tmed11, Tmed6, Tmem184a, Tmem214, Tmem248, Tmem97, Trabd, Tram1, Trim50, Try5, Tsga10ip, Ttc7b, Ttyh1, Txndc11, Uba5, Usp2, Vipr2, Vtn
